Ar-Wt Ligand-Independent Ar-V7 Splice GSE71334 1
Homo sapiens, Enrichr library RNAseq Automatic GEO Signatures Human

Study: GSE71334
Set type: genes differentially expressed between conditions of a GEO RNA-seq study

Up-regulated or higher (250):
ABCC5, ABHD2, ABLIM3, AC068831.17, ACSL3, ACTB, ADAM7, AHNAK, AKAP12, AKNA, ALCAM, ALDOB, APLP2, APOD, ARHGEF37, ASB3, ASB9, ASRGL1, ATF3, ATP1A1, ATRNL1, AZGP1, B2M, B3GNT5, B4GALT6,
BHLHE40, BICD2, BIRC3, BLTP1, BSPRY, BTG1, C1orf21, CADPS2, CAPN2, CASTOR1, CBLL1, CCDC141, CCDC6, CDC14B, CDKN2B, CHAC2, CHKA, CHRNA2, CITED2, CLGN, CSNK1A1, CSPG4P11, CSPG4P12, CXCL13, CYP2U1,
DIPK2A, DNAJB3P, DNM1P51, DOCK8, DUOX1, DUSP10, EHF, EIF2AK3, ELL2, ELOVL5, ERLEC1, ERRFI1, ERVK3-1, F2RL1, F3, F5, FADS1, FAM43A, FASN, FERMT2, FGD4, FKBP5, FOXD4, FOXD4L1, FOXD4L4,
FOXD4L5, FOXO3, GALNT2, GBE1, GBP1, GCH1, GCLC, GLUD1, GLUL, GOLGA2P10, GPR6, GRAMD2B, GRPEL2, H2AZ1, HACD2, HADH, HERPUD1, HES6, HIF1A, HIPK3, HMGCS1, HMGXB3, HOMER2, HS6ST1, IFT57,
IGF1R, INSIG1, IRGM, ITGAV, ITPR3, KCNH2, KCNMA1, KDM7A, KLF6, KLHL36, KRT19, KRT5, KRT6A, KRT6B, KRT6C, KRTAP5-11, KYAT1, LDLRAD3, LIFR, LIMS1, LONRF1, LPIN1, LRRC8A, LRRFIP2, MAF,
MAOA, MAP1B, MAP4K5, MBOAT2, MEIS1, MICAL2, MOCOS, MSMO1, MYLK, NAMPT, NBN, NCOR1, NDRG1, NEDD4L, NFIB, NNT, NPR3, NR4A1, NR5A2, NREP, NSDHL, OR7E47P, ORM1, ORM2, OTULINL,
PABPC1, PARP12, PDK4, PDLIM5, PGAP2, PHKA1, PHOSPHO1, PIAS1, PLPP1, PMEPA1, PNLIP, PNMA1, PNPLA8, PPFIBP1, PPM1B, PPTC7, PRKCD, PSME4, PTGER4, PTPN21, PTPRG, PXYLP1, RAMAC, RANBP2, RHOB,
ROR1, RP1-161N10.1, RPN1, SAMD4A, SAR1B, SCNN1A, SDC1, SFRP5, SHROOM3, SIPA1L2, SLC15A2, SLC26A2, SLC26A3, SLC31A2, SLC38A4, SLC41A1, SLC45A3, SLC6A3, SLC7A8, SMS, SNAPC1, SNX1, SOCS2, SOX9, SPATA13,
SPOCK1, SPSB1, SSX2IP, ST6GALNAC1, STEAP4, STK39, STXBP5, STYK1, SULT1C3, TACC2, TASP1, TBC1D4, TCAF1, TENM1, THBS1, TIPARP, TLCD4, TMCC3, TMEM121B, TMPRSS2, TNC, TNS4, TPM1, TRANK1, TRIM35,
TRIM36, TRIM49D1, TRIM49D2, TRIM53BP, TSKU, TTN, TTR, TUBA3D, TXNDC16, UBE2E3, UGT1A2P, UGT1A6, USP2, VLDLR, VPS33B, WDFY2, WDR41, ZBED3, ZBTB16, ZNF552, ZNF652, ZNF746, ZNF812P, ZNG1A, ZNG1B

Down-regulated or lower (250):
AAK1, ABCA12, ACHE, ACKR3, ACP3, ADA2, ADORA2A, AGRN, AIDA, AIF1L, ALPK3, ALX4, APOBEC3B, APP, AQP3, AQP4, ARFGEF3, ARG2, ARHGAP29, ARHGAP32, ARRDC3, ATXN1, BAMBI, BARD1, BBC3,
BCAS1, BEND7, BNIP5, BTG2, C1QTNF3, C1QTNF6, C9orf152, CA12, CAB39L, CAMK2N1, CAPRIN2, CBFA2T2, CBX2, CCND1, CCNG2, CDH26, CDK14, CEP192, CERS4, CGNL1, CH507-42P11.8, CHRM3, CHST2, CLDN8, CNTNAP2,
CPT1A, CTSH, CXCL16, DAPK1, DDC, DEGS1, DENND1B, DHRS7, DIO1, DIO3, DNAH8, DSEL, DTNB, DUSP5, EEPD1, EGLN3, ELOVL7, ENDOD1, EPHX1, ERGIC1, EXPH5, FAM111A, FAM131B, FDXR, FGFRL1,
FN1, FOXN3, FRMPD2, FSTL1, FTL, FZD3, GASK1B, GCNT2, GDF15, GLP1R, GOLM1, GPNMB, GPR158, GPRIN2, GRB10, GUSBP1, GUSBP9, HACL1, HGD, HHIPL2, HIVEP1, HMGA1, HMGCS2, HMGN2P46, HOXC6,
HSPG2, IDO1, IGFBP2, IL1RN, IQGAP2, IRF2BPL, ISX, JAG1, KCNAB2, KCNH8, KCNN2, KCNU1, KCTD15, KDM6A, KRT20, KRT75, KRTAP4-4, LGALS3BP, LGALS8, LIN7A, LRBA, LRRC7, LRRN1, LUZP2, MAFB,
MAN1A1, MANEA, MB, MCCC2, MCTP2, MDK, MESP1, MIA3, MMP12, MMP13, MMP16, MMP7, MTSS2, MYCBP2, MYO6, NAV3, NCAPD3, NCOA7, NDUFB4, NECTIN1, NFKB1, NFRKB, NHERF1, NOS3, NOTCH1,
NPTXR, NT5C2, NUDT4, NUDT8, OAF, OTUD7B, PALMD, PCDH11Y, PCNX1, PCNX2, PDE3B, PEG3, PEX10, PHAF1, PHF12, PIK3IP1, PIK3R3, PLEKHH1, PLGRKT, PLK2, PLPP2, PLXDC2, PNPLA7, PPM1H, PPP2R2A,
PRPS1, PSME2, PXDN, R3HDM2, RAB27B, RAI14, RAMP1, RDH11, RETREG1, RNF150, RP11-1023L17.1, RP11-124L9.2, RTN4RL1, SASH1, SCLY, SDC4, SDR9C7, SEC11C, SELENBP1, SEPTIN3, SEPTIN9, SERINC5, SERPINE2, SESN1, SLC19A2,
SLC1A5, SLC30A4, SLC4A4, SLFN5, SMAD1, SMPDL3B, SOX8, SPECC1L, SPON2, SRGAP3, ST3GAL1, ST6GAL1, STAG3L4, STING1, STXBP5L, STYXL2, SYT4, SYT7, SYTL2, TANC1, TAOK3, TARS3, TBL1XR1, TEX2, TLL1,
TMEM45B, TNFRSF19, TNFRSF21, TP53I11, TP53INP1, TRIM68, TRPM8, TRPV6, TSPAN1, TSPAN15, TUB, TULP4, TXNRD1, UAP1, UGT2B11, UTRN, VASN, VSIG10L, VWA1, VWF, ZBTB43, ZNF385B, ZNF703, ZNF75D, ZPLD1
